# Imiquimod (hydrochloride)_SW 1088

Organism: Homo sapiens
Source: Harmonizome dataset Tahoe Therapeutics Tahoe 100M Perturbation Atlas
Set type: drug perturbation
Association: gene-drug perturbation associations by differential expression of gene following drug perturbation
Measurement: gene expression by RNA-seq

Imiquimod (hydrochloride) perturbation in SW 1088 cell line (Tahoe Therapeutics)

Increased expression (100):
ERRFI1, COL6A3, MYH9, FTH1, LOX, LOXL2, NAMPT, B2M, FNDC3B, SPTBN1, ZNF395, ELL2, ARRDC3, SOD2, CXCL8, IGFBP7, AKAP12, ATP13A3, NDRG1, ERO1A, ZNF292, HOOK2, MATR3, GAPDH, DPYD,
PALM2AKAP2, RTN4, DKK3, BHLHE40, PDIA3, RAB1A, FYN, SHB, NFAT5, UBR5, SYNJ2, RBM33, PRSS23, ANXA2, COL3A1, ANO6, FAM13A, SLC6A6, CORO1C, FBXO7, WDR59, LOC112694756, PTN, HNRNPU, KDM3A,
PUM1, ASCC3, SLC16A1, ITGA3, LONP2, COL1A2, SEMA5A, RPL23, B4GALT5, SBF2, BTRC, TENT5A, PGK1, ANXA5, TFG, WTAP, SMOX, PJA2, HMGA2, ITGA5, YBX1, IWS1, H3-3B, RPL3, GBP2,
TMEM59, MARCHF6, CTSB, SLC7A1, SMTN, RND3, PPP1R15A, SLC4A7, CALU, UBC, ACTR3, RBM15, FNIP1, SERINC1, SSBP2, SLC2A1, RLF, TNNC1, ATP1A4, CSNK1E, OST4, ARPP19, P4HA1, RAPGEF2, KLF7

Decreased expression (100):
- VIM (vimentin)
- TMSB10 (thymosin beta 10)
- IL6 (interleukin 6)
- AP3B1 (adaptor related protein complex 3 subunit beta 1)
- HSP90B1 (heat shock protein 90 beta family member 1)
- MORF4L2 (mortality factor 4 like 2)
- EGFR (epidermal growth factor receptor)
- HSP90AA1 (heat shock protein 90 alpha family class A member 1)
- HSPA5 (heat shock protein family A (Hsp70) member 5)
- PSD3 (pleckstrin and Sec7 domain containing 3)
- ACTG1 (actin gamma 1)
- EFNA5 (ephrin A5)
- WSB1 (WD repeat and SOCS box containing 1)
- IMMP2L (inner mitochondrial membrane peptidase subunit 2)
- HLA-B (major histocompatibility complex, class I, B)
- SMYD3 (SET and MYND domain containing 3)
- NKTR (natural killer cell triggering receptor)
- PRKRIP1 (PRKR interacting protein 1)
- TNS3 (tensin 3)
- ITGA2 (integrin subunit alpha 2)
- CDH13 (cadherin 13)
- RPS6 (ribosomal protein S6)
- RAD51B (RAD51 paralog B)
- PRKCA (protein kinase C alpha)
- SERPINE2 (serpin family E member 2)
- MON2 (MON2 regulator of endosome-to-Golgi trafficking)
- NAV1 (neuron navigator 1)
- AGAP1 (ArfGAP with GTPase domain, ankyrin repeat and PH domain 1)
- HSP90AB1 (heat shock protein 90 alpha family class B member 1)
- CADM1 (cell adhesion molecule 1)
- RPL35A (ribosomal protein L35a)
- PFKFB4 (6-phosphofructo-2-kinase/fructose-2,6-biphosphatase 4)
- RPS19 (ribosomal protein S19)
- RUNX1 (RUNX family transcription factor 1)
- EXOC4 (exocyst complex component 4)
- SENP6 (SUMO specific peptidase 6)
- DST (dystonin)
- TAS2R14 (taste 2 receptor member 14)
- CCNI (cyclin I)
- ERBIN (erbb2 interacting protein)
- RPLP1 (ribosomal protein lateral stalk subunit P1)
- FRMD4A (FERM domain containing 4A)
- MAML3 (mastermind like transcriptional coactivator 3)
- JMJD1C (jumonji domain containing 1C)
- TJP1 (tight junction protein 1)
- GLG1 (golgi glycoprotein 1)
- NAV2 (neuron navigator 2)
- BIRC6 (baculoviral IAP repeat containing 6)
- SMC4 (structural maintenance of chromosomes 4)
- VEGFC (vascular endothelial growth factor C)
- PITPNC1 (phosphatidylinositol transfer protein cytoplasmic 1)
- RICTOR (RPTOR independent companion of MTOR complex 2)
- ERC2 (ELKS/RAB6-interacting/CAST family member 2)
- BASP1 (brain abundant membrane attached signal protein 1)
- GNB1 (G protein subunit beta 1)
- CTBP2 (C-terminal binding protein 2)
- NPAS2 (neuronal PAS domain protein 2)
- IARS1 (isoleucyl-tRNA synthetase 1)
- VCL (vinculin)
- RABGEF1 (RAB guanine nucleotide exchange factor 1)
- TGFBI (transforming growth factor beta induced)
- COG6 (component of oligomeric golgi complex 6)
- MARK3 (microtubule affinity regulating kinase 3)
- FGFR1 (fibroblast growth factor receptor 1)
- ARB2A (ARB2 cotranscriptional regulator A)
- KRIT1 (KRIT1 ankyrin repeat containing)
- CENPF (centromere protein F)
- CCDC88A (coiled-coil and HOOK domain protein 88A)
- NDEL1 (nudE neurodevelopment protein 1 like 1)
- PKM (pyruvate kinase M1/2)
- TAGLN2 (transgelin 2)
- IKBIP (IKBKB interacting protein)
- JAZF1 (JAZF zinc finger 1)
- LMO7 (LIM domain 7)
- BLZF1 (basic leucine zipper nuclear factor 1)
- TANC2 (tetratricopeptide repeat, ankyrin repeat and coiled-coil containing 2)
- GRIK5 (glutamate ionotropic receptor kainate type subunit 5)
- OGDH (oxoglutarate dehydrogenase)
- NUDCD3 (NudC domain containing 3)
- DYNC2I1 (dynein 2 intermediate chain 1)
- CDK19 (cyclin dependent kinase 19)
- RBM39 (RNA binding motif protein 39)
- DDX5 (DEAD-box helicase 5)
- ESYT2 (extended synaptotagmin 2)
- TBL1XR1 (TBL1X/Y related 1)
- THOC2 (THO complex subunit 2)
- IGF2BP3 (insulin like growth factor 2 mRNA binding protein 3)
- PDE8A (phosphodiesterase 8A)
- DCAF6 (DDB1 and CUL4 associated factor 6)
- ANKRD12 (ankyrin repeat domain 12)
- ARL6IP1 (ARL6 interacting reticulophagy regulator 1)
- CELF1 (CUGBP Elav-like family member 1)
- OSBPL8 (oxysterol binding protein like 8)
- SIK3 (SIK family kinase 3)
- SEC61G (SEC61 translocon subunit gamma)
- LMNA (lamin A/C)
- PDE4D (phosphodiesterase 4D)
- ENO1 (enolase 1)
- WWOX (WW domain containing oxidoreductase)
- RPL31 (ribosomal protein L31)
